Organism: Homo sapiens
Source: Harmonizome dataset CMAP Signatures of Differentially Expressed Genes for Small Molecules
Set type: small molecule perturbation
Association: gene-small molecule associations by differential expression of gene following small molecule perturbation
Measurement: gene expression by microarray

Increased expression (99):
ACTC1 ADAM17 ADARB1 ADD2 ANP32A-IT1 AQP3 ARAP2 ARTN ATN1 ATOSB ATP7A CACNA1D CAPG CBL CD53 CNOT4 COPZ2 CRTC1 CTIF CYP17A1 DPYSL4 EDN1 EGR1 ENC1 ENO2
EPHA1 EVA1B EVPL FAAH FADS3 GABBR2 GJB3 GRM1 GRTP1 GYPB INHBA INPP4A IRF1 KCNG1 KCNQ3 MAP4 MCF2L MED14 MED9 MID1 MPP2 MRM1 MTAP MYL5 NLE1
NME5 OGA OPRM1 PCOTH PCSK6 PDE4A PICK1 PIN1P1 PLXNB1 PORCN PPIL2 PROCR PSD4 RAB30 RAB40C RANBP3 RAPGEFL1 RBM19 RCAN3 RNF31 RPS4Y1 RTEL1 SCUBE2 SDC3 SEC14L5
SH3BP2 SLC17A4 SLC20A2 SLC7A8 SLC8B1 SPINK5 STIM1 STX7 SUGP1 SYNGR1 SYNJ1 TNFRSF25 TP53I11 TPP1 TREX1 TRIM29 TTLL3 USP22 VDR WDR25 XRCC4 ZBTB25 ZHX3 ZNF442

Decreased expression (99):
- DCUN1D2 (defective in cullin neddylation 1 domain containing 2)
- PPP4R3B (protein phosphatase 4 regulatory subunit 3B)
- DMTN (dematin actin binding protein)
- PACS1 (phosphofurin acidic cluster sorting protein 1)
- PRRG4 (proline rich and Gla domain 4)
- DGKE (diacylglycerol kinase epsilon)
- FMO4 (flavin containing dimethylaniline monoxygenase 4)
- ZCWPW1 (zinc finger CW-type and PWWP domain containing 1)
- HDAC4 (histone deacetylase 4)
- ACADSB (acyl-CoA dehydrogenase short/branched chain)
- CDC42EP1 (CDC42 effector protein 1)
- TRIM45 (tripartite motif containing 45)
- SNAPC2 (small nuclear RNA activating complex polypeptide 2)
- ULBP2 (UL16 binding protein 2)
- CNGB3 (cyclic nucleotide gated channel subunit beta 3)
- SUV39H1 (SUV39H1 histone lysine methyltransferase)
- WDR44 (WD repeat domain 44)
- CHST7 (carbohydrate sulfotransferase 7)
- IFT22 (intraflagellar transport 22)
- AEN (apoptosis enhancing nuclease)
- SAV1 (salvador family WW domain containing protein 1)
- SCPEP1 (serine carboxypeptidase 1)
- MON1B (MON1 vesicular trafficking associated B)
- NKAIN1 (sodium/potassium transporting ATPase interacting 1)
- INF2 (inverted formin 2)
- CD82 (CD82 molecule)
- CIDEC (cell death inducing DFFA like effector c)
- STIMATE (STIM activating enhancer)
- ZBTB3 (zinc finger and BTB domain containing 3)
- TMEM209 (transmembrane protein 209)
- HDAC11 (histone deacetylase 11)
- TRMU (tRNA mitochondrial 2-thiouridylase)
- JRKL (JRK like)
- OSGEPL1 (O-sialoglycoprotein endopeptidase like 1)
- TPST1 (tyrosylprotein sulfotransferase 1)
- CHML (CHM like Rab escort protein)
- STAG3L4 (STAG3 cohesin complex component like 4 (pseudogene))
- NECTIN3 (nectin cell adhesion molecule 3)
- ARFGAP1 (ARF GTPase activating protein 1)
- TRMT2A (tRNA methyltransferase 2A)
- HEY2 (hes related family bHLH transcription factor with YRPW motif 2)
- VGF (VGF nerve growth factor inducible)
- COQ3 (coenzyme Q3, methyltransferase)
- ZNF668 (zinc finger protein 668)
- BMERB1 (bMERB domain containing 1)
- VPS54 (VPS54 subunit of GARP complex)
- PRKX (protein kinase cAMP-dependent X-linked catalytic subunit)
- DNAJC12 (DnaJ heat shock protein family (Hsp40) member C12)
- GPX2 (glutathione peroxidase 2)
- RNF25 (ring finger protein 25)
- PTPN6 (protein tyrosine phosphatase non-receptor type 6)
- SH3BGR (SH3 domain binding glutamate rich protein)
- EPHA2 (EPH receptor A2)
- DENND4A (DENN domain containing 4A)
- ZNF74 (zinc finger protein 74)
- BCAS1 (brain enriched myelin associated protein 1)
- TMEM62 (transmembrane protein 62)
- TRAPPC14 (trafficking protein particle complex subunit 14)
- TMEM120B (transmembrane protein 120B)
- MCOLN3 (mucolipin TRP cation channel 3)
- RARS1 (arginyl-tRNA synthetase 1)
- ZNF324 (zinc finger protein 324)
- CRABP1 (cellular retinoic acid binding protein 1)
- PLD2 (phospholipase D2)
- PGR (progesterone receptor)
- SREK1IP1 (SREK1 interacting protein 1)
- GAREM1 (GRB2 associated regulator of MAPK1 subtype 1)
- DGCR11 (DiGeorge syndrome critical region gene 11)
- TMPRSS4 (transmembrane serine protease 4)
- NT5DC3 (5'-nucleotidase domain containing 3)
- SOWAHC (sosondowah ankyrin repeat domain family member C)
- NRGN (neurogranin)
- MFSD12 (major facilitator superfamily domain containing 12)
- GADD45G (growth arrest and DNA damage inducible gamma)
- UNC93B1 (unc-93B1 regulator of TLR signaling)
- ZNF701 (zinc finger protein 701)
- PYCR3 (pyrroline-5-carboxylate reductase 3)
- BPGM (bisphosphoglycerate mutase)
- ZNF219 (zinc finger protein 219)
- PILRB (paired immunoglobin like type 2 receptor beta)
- ZFYVE16 (zinc finger FYVE-type containing 16)
- GUF1 (GTP binding elongation factor GUF1)
- PGGT1B (protein geranylgeranyltransferase type I subunit beta)
- ZNF165 (zinc finger protein 165)
- GFOD1 (Gfo/Idh/MocA-like oxidoreductase domain containing 1)
- KIZ (kizuna centrosomal protein)
- ANXA2P3 (annexin A2 pseudogene 3)
- SLC2A8 (solute carrier family 2 member 8)
- SLC35F5 (solute carrier family 35 member F5)
- NHEJ1 (non-homologous end joining factor 1)
- FHIP2B (FHF complex subunit HOOK interacting protein 2B)
- CAMK1 (calcium/calmodulin dependent protein kinase I)
- ZSCAN31 (zinc finger and SCAN domain containing 31)
- EMSY (EMSY transcriptional repressor, BRCA2 interacting)
- RNF19A (ring finger protein 19A, RBR E3 ubiquitin protein ligase)
- DNAJA4 (DnaJ heat shock protein family (Hsp40) member A4)
- H4C6 (H4 clustered histone 6)
- HCFC2 (host cell factor C2)
- SUV39H2 (SUV39H2 histone lysine methyltransferase)

Gene list: thiamine-7479
